# KLF4

Organism: Homo sapiens
Source: Harmonizome dataset CM4AI KOLF21J CRISPRi Gene Perturbation Atlas
Set type: gene perturbation
Association: gene-gene perturbation associations by differential expression of gene A following perturbation of gene B
Measurement: gene expression by RNA-seq

Kruppel-like factor 4 (gut).  (NCBI Entrez Gene Database, 9314)

Increased expression (275):
THEMIS NOD2 IL36R VSTM1 RAG2 FBXO40 ATOH1 EXTL1 RGPD6 CELA3B PNMA8C SLC5A7 H2AC1 SPON2 PCDHAC1 LSMEM1 ITIH4 ART1 HFE LRRD1 CPHXL2 PATE2 SLC6A1 SDR42E2 TNFSF15
RRAD NRAP OR10A2 FFAR4 TYRP1 OLIG1 OSGIN1 IYD ALOX15 OR8A1 SPAM1 OR52A5 TMEM176A PRELP PGAM4 BTLA SCG2 RPE65 LGI1 PNOC LRRC63 MUC22 IL2RA TRPC5OS MPL
SLC39A12 LDHC CHRNB3 TDO2 TRIM42 MEIKIN CLEC5A GPR21 ADAD2 TNIP3 THRSP NOTUM CACNG1 OR1L6 OR5AR1 KCNE4 CELA1 CPB2 KIAA1755 IHO1 HBG2 SPI1 TNFSF8 OR1C1 UGT2B4
F5 GATA2 LEKR1 CCDC42 TINAG BARX2 AVPR1B ARX GARIN6 GARIN1A CCDC187 PLPP4 RTL9 CCDC198 SMIM38 HTD2 PHF24 GNGT2 SELE TACR2 SLC12A3 PLEKHD1 TBX22 MCEMP1 PLVAP
SRL GJA9 GJA3 SIX2 COX4I2 LAPTM5 SELPLG CEMP1 FPR1 CYP26C1 IL6 CACNA1S LRIT3 FCER2 ZSWIM2 NXPE1 MAGEB2 VIT KLHL33 OAS2 IL36G FAM167A TOPAZ1 CNTF OR56A3
CST7 FATE1 TSPAN19 WFDC9 HMGCS2 SLC52A1 TRADD PKDREJ KCNA1 HAMP FIGLA CLK1 CNR2 MAGEA11 TBPL2 OR9Q1 CCL25 EREG DDI1 MR1 TYR CREG2 CDH10 DHH HOPX
CYTH4 EGR3 EGR2 FSHR OCM CRYBA4 RBM24 NT5DC4 COMP ISL2 CLEC4M CD244 COX6A2 LGALS12 FIBIN CCDC27 F13B ORM2 MBTD1 VWA3B PENK TWIST1 VMO1 ANGPTL3 SSX5
CD226 CHIA RNF145 THEM5 CCDC83 UCHL3 MZB1 FAM209A SCIN RBP4 CD34 IL23R MNX1 SLIT2 ITGAD IL17B TMEM45B GALNT15 DEFB134 APOL6 FGF17 TRIML1 NPY2R GLTPD2 ABCD2
PRAP1 PRR15L ERAP2 EPHA10 MED20 STK31 NEK7 LYRM7 ELP2 TSR3 IRF6 RRP9 PLA2G3 ZBTB38 EIF3H RUBCNL ZNF697 RPS19BP1 MTMR11 ST6GALNAC1 PSTPIP1 EPPK1 PIK3CB AKAP17A FAM185A
PRPF39 OR3A2 SLC36A2 PYROXD1 SYTL5 TRIM52 RHOH C3orf80 TIE1 PTGER2 HSPA12A SUPT3H TNK1 PPFIA4 CCND3 SLC9A7 MPP7 KCNS1 TMX2 SLX4 INTS15 ANXA5 GEN1 HVCN1 TGFA
NPIPA5 ZFP41 TTC39B MAN2A1 ABCF2 NAA30 FBXL2 NCOA7 ETNK1 BBS10 SLC43A1 CCDC32 NBPF9 LDAH DCAF13 SCN11A CETN2 PARD3B UGGT2 MYL11 CDKL1 CDH7 CRLF1 SLC25A51 APBB2

Decreased expression (125):
SIRT4 LONRF2 CD52 NUDT17 SNAP25 TMEM272 LOC124904542 SAMSN1 FAM90A1 C3orf52 APOB FICD SLC30A4 ZMYND10 ARSI F2 SPAG8 POU5F1 AKR1C2 DPF3 FAM222A SPMIP8 H4C13 CFAP65 KLB
CSAG3 LTB SLC17A8 GTSF1 C10orf67 LIX1 CLIP4 BMP4 SLC11A1 ERVFRD-1 ANXA9 UBE2J1 SDHAF4 CREB3 PRKCZ PTMA DCTD HRC ATP5PD PCNX1 RNF14 CCNT2 RANBP1 CDC25B STMN2
DGAT2 GRN HAT1 S100A10 ERP29 MRPL17 PPFIA3 DNMBP DUSP5 UQCR11 ATP5ME SMIM8 SSC4D CIAO2B ATP7A CUBN PANO1 SLC49A3 DEUP1 NAA80 IFRD2 IFI35 TMEM17 RAB31 MMP14
DCPS RANBP17 CTSL PLXDC1 GABRR1 SRRM5 CRYGB BHMT NSF ZNF790 ABHD6 BANF1 FGFBP3 TOX4 SLC7A2 B4GALT5 SLC27A4 PPP2R1A CISD1 PDE1C TSKU CLCN5 TARS3 ZNF334 BCL2L11
CAPN1 LAMTOR5 TNFRSF10D FAM184B DRAXIN CDK14 PABPC5 MIEF1 EPOR BACH2 FSIP1 HSD17B12 SLC7A8 FKBP3 CCT7 TEK CR1 H3-3A NR6A1 HDHD3 ANP32B PLEKHG4 BUD31 KAT14 POFUT3
